# GABRG1 knockdown 96h HT29

Organism: Homo sapiens
Source: Enrichr library L1000 Kinase and GPCR Perturbations
Set type: genes differentially expressed after knockdown, knockout, mutation or overexpression of the named gene
Resource: https://clue.io/

Up-regulated or higher (300):
AAMP, ACE2, ACTR3, ADCK2, ADCY7, ADCYAP1R1, ADH1C, ADIPOR2, AGPS, AGR2, AGRP, ANTKMT, APPL1, ARL5A, ASAP3, ASIC3, ATF6, ATP1B2, ATP6V0A2, ATXN1, ATXN2, BCS1L, BEST1, BMP7, BRD7P3,
C14ORF56, CADM3, CAPN10, CASK, CBLB, CCIN, CCR8, CD160, CD40LG, CD53, CDH22, CFAP410, CFAP70, CHIA, CHRNA3, CHRNE, CHST5, CIAO1, COPE, CRB1, CRY1, CYP46A1, DARS2, DCHS2, DDN,
DEF8, DENND2D, DGKG, DGKQ, DHX16, DHX32, DKFZP434A062, DLGAP2, DPEP3, DPM3, DUX1, DYNC1LI2, DYRK1B, E4F1, EHBP1L1, EHMT2, EIF2S2, EML3, EPHX3, ERGIC2, ESR1, ESR2, EXD2, EXOSC4, F10,
FAH, FAHD2A, FAM106A, FASLG, FER1L4, FGF22, FHIP2B, FMO6P, FN3K, FOXO3, FUT2, FUT6, GAPDHS, GDPD2, GFI1B, GGA1, GLRX3, GPC4, GPR31, GPR68, GRM4, GTF2H4, GTF3C4, GTPBP3, GUCA1B,
H2BC10, H3C6, HBS1L, HIBCH, HLA-DOA, HLCS, HNF4A, HS6ST1, IKZF1, IL12RB1, IL17A, IL19, INE1, INTS3, KCNIP1, KCTD17, KDM4C, KDM6B, KIAA0485, KIAA1654, KLF15, KLF17P1, KLHL4, KRT33B, LCN1,
LINC02249, LMF1, LOC100294145, LOC100506571, LOC100506935, LOC157562, LYRM4, MAP4, MAPK13, MAX, MCOLN3, MED8, MOSPD3, MRPL41, MRPL58, MT3, MT4, MTCL2, MTG1, MTNR1B, MYC, MYLK, MYO1A, NBR1, NBR2,
NCS1, NEMF, NEUROG3, NF2, NHP2, NOP16, NPHP4, NPHS1, NUBPL, OR1D2, OR1F2P, OR7A10, OR7A17, OXCT1, PAPPA2, PARP4, PCBP3, PCDH1, PDCD11, PER1, PFKL, PGAP4, PGK2, PHB1, PHKB,
PILRB, PIWIL2, PKD1L1-AS1, PKDREJ, PLA2G6, PLCD1, PLCH2, PLEC, PLEKHH3, PNPO, POLG, POLL, POM121L2, POU3F3, PPFIA1, PPP2R5D, PRKACG, PRKAR1B, PRKX, PRPS1, PRSS53, PSG1, PTCH2, PTGIR, PUF60,
PVT1, RAB27A, RAB3D, RAI1, RASA3, RBBP9, RBFA, RBM19, RDH8, RELA, REPS1, RETREG1, RFC1, RFX1, RGR, RNF13, RNF40, RPGR, RPL17, RPL30, RPS12, RRP7A, RUVBL2, S100A12, S100A5,
SDHB, SEC31B, SEC61B, SEMA6D, SERPINE1, SH2D2A, SH2D3C, SH3GL3, SH3GLB2, SHH, SIGLEC8, SIT1, SKI, SLC12A4, SLC12A9, SLC15A2, SLC22A14, SLC26A1, SLC26A10P, SLC26A2, SLCO1C1, SMARCD2, SMC6, SNRNP27, SNX4,
SOCS7, SPP1, SRRM2, SRSF8, SSR1, STAT5A, STK38L, TASL, TASOR, TBCD, TBL2, TFB2M, TIAM1, TMCO6, TMEM115, TMEM259, TMEM8B, TNFRSF13B, TOMM40, TRMU, TSKS, TSPAN1, TWF1, U2AF2, UBE2D3,
UFL1, UFM1, ULK4, URB1, URI1, USP19, VAV1, VCPKMT, VRK3, WDR48, WDR59, WWOX, XYLT2, YWHAQ, ZBTB7B, ZC3H7A, ZER1, ZKSCAN5, ZNF14, ZNF226, ZNF384, ZNF446, ZNF706, ZNRF4, ZZEF1

Down-regulated or lower (300):
A4GNT, ABCA11P, ABCA12, ACKR5, ACSL6, ADAMTS20, ADCY1, ADCY2, ADGRB2, ADRA1A, ALDOAP2, AMOT, ANKRD34C, APAF1, APBB1, APC2, API5, ARHGEF17, ARMCX4, ART4, ARVCF, ASIP, ATOSB, ATXN3L, AURKB,
BCL9, BIRC5, BMP4, BRCA2, BTC, BTN2A3P, C11orf58, CACNB1, CALCR, CALY, CAMK2B, CAV2, CCDC30, CCDC33, CCDC40, CCNJ, CD200, CDC27, CDC6, CDH13, CDH9, CDX4, CDY1, CELA2A, CHD2,
CHD5, CHRNA4, CHRNB3, CLN3, COL8A1, CROCCP3, CTAGE11P, CTDSP1, CYLC2, CYP2A13, DCUN1D4, DDI2, DDX56, DGKZ, DLEC1, DLX5, DMAC2L, DNAJB6, DOC2B, E2F4, EBLN2, ELOA2, ENOPH1, EPB41, FAM13C,
FAM215A, FBXL18, FBXL5, FBXO21, FFAR3, FLJ20712, FNDC8, FOXE3, FOXN1, FRMPD4, GABPB1-IT1, GABRA3, GCNT4, GDNF, GFM1, GLYAT, GOSR2, GPR135, GPR161, GPR20, GPR27, GRHPR, GRIK3, GRM1, GRM7,
GRM8, GSN-AS1, GUCA1A, H2AX, H4C7, HADHB, HGH1, HGSNAT, HIC2, HNRNPU, HRC, HROB, HSD17B14, HSPA8, HTR4, IAPP, ICAM5, IFI44, IL18RAP, IPO9, KCNE5, KDM3B, KIAA1661, KIF22, KIF2C,
KPNA6, KRTAP1-3, LATS1, LEMD3, LGALS13, LINC00474, LINC00837, LMO7, LOC100130354, LOC145678, LOC51145, LRAT, LRRC40, LY6H, LZTR1, MACO1, MAGEB1, MAGEC3, MAML3, MAP6D1, MAT1A, MAT2B, MATCAP2, MED14, MED9,
MGAT4C, MICU1, MIS12, MIS18BP1, MLNR, MPHOSPH10, MS4A5, MTF2, MTMR12, MTMR8, MTNR1A, MYF6, MYH6, MYL6, MYOF, NDUFS3, NKRF, NKX6-1, NMNAT2, NMRK2, NPBWR2, NPIPB3, NRXN1, NSG2, NT5DC3,
NTN1, NUBP2, NUP160, OCM2, OR1A1, OR1A2, OR2F2, OR2J2, OR2W1, OR3A1, OR5I1, PABPN1, PAEP, PAPOLG, PARVA, PAX4, PCDH8, PCDHGA3, PDC, PDZD7, PIGQ, PLA2R1, PLSCR3, POLD1, PPY2P,
PRG2, PRKRIP1, PRUNE1, PSMD4, PTGER3, PTPN1, PYGO1, RAB3GAP2, RAB40C, RASSF2, RASSF7, RASSF8, RAVER2, RENBP, RHBDD3, RIOX1, RNF122, RNF187, RPL21, RPL7, RPN1, RSAD2, RSBN1, RTF1, RUSC1,
RUSC2, SAE1, SHARPIN, SKIL, SLC25A42, SLC5A7, SLC67A1-AS, SLC7A8, SLC9A2, SLC9A6, SMARCA1, SNRPA, SNX29P2, SOX3, SP100, SPAM1, SPP2, SRPK2, ST3GAL6, STUB1, SYNGR1, SYT5, TBC1D15, TBR1, TCFL5,
TEDC2, TFEC, THEM6, THNSL1, THOC5, TLL1, TLL2, TLX3, TMEM151B, TNNI3K, TNPO2, TOPBP1, TP53BP2, TPO, TRAIP, TRAPPC14, TRAV8-3, TREX2, TRIM48, TRIM62, TUBD1, TUT1, TYRO3, UBAC1, UBE2O,
UBQLN4, UFD1, USH2A, VIPR2, VPS13C, VPS28, WNT1, XKR8, YARS2, YJU2B, YME1L1, ZBTB3, ZBTB44, ZBTB7C, ZDHHC17, ZDHHC8BP, ZMYM4, ZNF155, ZNF175, ZNF214, ZNF3, ZNF423, ZNF484, ZNF821, ZPR1P1
